Set: CRCGN015_HEPG2_48H:I03
Species: Homo sapiens
Database: Harmonizome dataset Carcinogenome Chemical Perturbation Carcinogenicity Signatures
Description: benzyl-alcohol 11.11 um perturbation at 48 h in HEPG2 (Carcinogenome)
Set type: small molecule perturbation
Association: gene-small molecule perturbation associations by differential expression of gene following small molecule perturbation
Measurement: gene expression by L1000 assay

Increased expression (10):
C2CD2 EPN2 VAV3 MAP2K5 DNMT3A RAPGEF6 NCAPD2 UBE3B ALDH3A2 HECTD4

Decreased expression (4):
- ALDH1A1 (aldehyde dehydrogenase 1 family member A1)
- CRK (CRK proto-oncogene, adaptor protein)
- WDR13 (WD repeat domain 13)
- DNAJB1 (DnaJ heat shock protein family (Hsp40) member B1)
